Gene list: nafcilline
Species: Homo sapiens
Database: Harmonizome dataset LINCS L1000 CMAP Chemical Perturbation Consensus Signatures
Set type: small molecule perturbation
Association: gene-small molecule associations by differential expression of gene following small molecule perturbation
Measurement: gene expression by L1000 assay

Increased expression (4):
ST3GAL5, KIR3DL3, H1-6, TYW1

Decreased expression (8):
UBQLN2, GNA11, DFFA, MAP7, CHGB, PTH, EPHB2, CHGA
